Screen: Cell-essential genes in SK-MES-1
Species: Homo sapiens
Database: BioGRID ORCS
Description: To identify gene hits at an FDR < 0.05, ORCS estimated FDRs for the CERES Avana dataset using customized gold-standard positive and negative sets of genes. The custom positive set included genes essential in at least 90% of cell lines in both the CERES Avana dataset (PMID:29083409) and the 10 lines included in Bertomeu et al. (PMID:29038160). The custom negative set included genes essential in zero cell lines from one of the two datasets and in <=10% of the other dataset.
Cells: SK-MES-1 (Lung Squamous Cell Carcinoma Cell Line)
Setup: Timecourse, 21 Days
Phenotype: cell proliferation
Library: Avana (CRISPRn, knockout, Cas9)
Format: Pool, negative selection
Genes scored: 17670
Analysis: CERES
Hit criterion: Score.2 (FDR) < 0.05
Study: Meyers RM (2017), PMID 29083409

Hits (1837):
SS18L2 RAN SNRPD1 WEE1 EIF2S1 CDC123 EEF2 BUB3 CCT3 RRM2 SARS1 PSMD14 SNRNP200 SNRPF RPL23 DPAGT1 PSMB3 ESPL1 ANKLE2 ATP6V0C PRPF19 MASTL SF3A1 POLR2L PSMA6
TXNL4A FARSB PSMD7 DONSON PSMA1 POLR1C CDK7 MED8 CDC16 PSMB5 TRMT112 DBR1 YARS1 ATP6V1B2 PCNA CDK1 LSM2 POLR3A ZPR1 ETF1 HNRNPK CDC45 UBL5 KPNB1 SMU1
SF1 VPS25 DDB1 CHAF1B KIF11 SBDS PAFAH1B1 RNGTT GINS2 VCP SOD1 TXN RUVBL1 RPS20 LUC7L3 RPL12 CHEK1 HYOU1 CDC23 SPC24 PSMA3 SNRPB RPL18 WDR82 UTP4
MAK16 RPL10A POLR3B POLR3H TIMELESS POLR2J BUD31 NCBP2 LTO1 RPS16 MMS22L PHF5A ATP6V1F RPL37 POLR2I POLR2E ORC6 UTP15 SRSF7 LYRM4 POLE2 RRM1 TOP2A GINS1 DTYMK
RFC3 CLNS1A DDX49 PSMB6 DHX37 ECT2 ELOB PRPF38A ALDOA RPS13 PPWD1 RPL24 CDC5L RPS11 YJU2 BRF2 WDR43 RPS29 SRP14 CENPN SRSF2 RPL11 MIS18A PFDN2 COPB1
PPP2R1A RABGGTB GUK1 CIAO3 SNRPE ANAPC11 RNPC3 LRR1 MTREX RBM22 SNU13 NEDD8 EIF3A CDC27 MED30 CPSF4 SNRPA1 NARS1 U2AF1 RPS15A NEDD1 POLR1A PSMB4 PRPF8 POLR3K
POLR2B RPS6 INTS3 TUT1 EIF4A1 PSMA5 NIP7 DNAJC17 PDRG1 GPN1 SEC13 ARL2 POLR2D RPL8 SSU72 TIMM10 XPO1 NSF POLR2A AURKB XRCC6 RPL4 POLD3 AARS1 SNAPC1
PSMD13 XAB2 POLE SMN2 DUT SRP54 EIF3CL WDR18 INTS11 TONSL KARS1 MTBP RRP12 MED11 ATP2A2 EIF1AD ZMAT2 SEC61A1 PUF60 TRAPPC3 SAE1 RPL14 FAU SF3A2 PSMA7
MYC EIF2B3 PRELID1 CCT4 RCC1 RPA1 TARS1 TUBGCP2 TSR1 TRNT1 GTF3A SRBD1 SF3B4 PRMT1 CSE1L PELP1 RSL24D1 RFC2 TRAPPC4 TBC1D3C SF3B5 COPG1 PGD RACK1 EIF3I
PRIM1 RAD9A DYNC1H1 ECD PSMD6 CARS1 BIRC5 SNAPC5 PSMA2 ANAPC2 PSMA4 CPSF1 RACGAP1 HSPA9 U2AF2 DTL NFS1 PKMYT1 BUB1B ALG11 COPB2 DAD1 HINFP PPP1R12A SDE2
CIAO1 CDK9 RPLP0 CSNK2B FBL PRC1 THAP1 BUD23 RPL5 IARS1 RPLP2 TBCB RPL9 COPS6 PCBP2 RPS9 GRB2 RPS25 NOP58 DYNLRB1 RPAIN ISCU SNRNP25 ELL SRSF3
UBTF RPS18 PLK1 LSM8 RPS19 ATP6V1A OSGEP COPA RPL27 DDX54 RPL18A TAF1C PWP2 HMGCS1 CDCA8 NACA CNOT3 PSMC3 PRPF31 CFAP298 LSM7 NELFB TRRAP RPP21 CKAP5
AIRIM PRPF6 SBNO1 SLC39A7 WDR74 RUVBL2 MVK PMPCA PSMB7 PELO TUBG1 GAPDH INTS9 PSMD11 EIF5 HAUS5 SSRP1 PSMD4 MARS1 MCM5 WDHD1 ERH MED1 CHMP6 GPN2
CCT2 CENATAC EXOSC8 DDX41 POLR3F PMPCB SYS1 DDX10 SNRPD2 RPL3 GINS4 RPL7 CLP1 QARS1 RPN1 IMP4 GPN3 DDX55 NAA50 ILF3 PFDN6 PRELID3B CRNKL1 TOMM22 SUPT6H
RABGGTA H3C15 MMS19 PPP1R8 SAP18 MCM7 CENPW NUF2 RPS17 USP5 CDT1 GGPS1 RPS24 SMG6 POLR1B PRPF38B PAK1IP1 TNPO3 CHERP PABPN1 NOL10 SNAPC2 SMC2 NUP93 RAE1
MED22 ZNHIT2 UTP20 RPL26 MED17 CTCF HSPA5 DHDDS SMC4 SNRNP35 MCM2 SNW1 SF3B3 ANAPC1 SLU7 NOP10 IMP3 ELP5 CWC22 POP5 SNRPG HARS1 BYSL NAA15 IK
ANAPC4 TTC27 HAUS1 DHX8 SPOUT1 RPS28 NAT10 CDC20 SFPQ PDCD11 COPS5 XRN2 RFC5 CPSF3 NOP16 RBM8A POLD1 NIFK POLR1H ATP6V1G1 BANF1 CDC7 DHX33 TRAPPC1 NOP2
KRR1 TPX2 RPS3 ATP6V0B ALG2 POLR2G VARS1 ARCN1 NCBP1 HNRNPC UPF1 RBM48 ZMAT5 NOP56 TMEM258 RPS27A MTOR PSMB2 GTF2B DDX56 LONP1 CSTF1 WBP11 TUBB URB1
WARS1 TICRR METTL14 COPZ1 NCAPG RPP30 ACTL6A UBR4 RPL35 TUBGCP5 CRCP MAT2A SNRPC RPL31 RPL13 RPS23 PSMG4 WDR75 RAD21 CHMP2A POLR2K SART3 NAPA GEMIN5 ISY1
SPC25 EXOSC4 CDC37 THOC7 NUP205 USPL1 ATP6V1E1 PSMD3 LSM3 ATF4 TAF7 COPS3 DNAJC9 ELP3 RPL37A EIF3G RPL27A NUDT21 DYNC1I2 EIF3D RBBP6 NUS1 GEMIN6 NUP133 EXOSC6
CHORDC1 SNRNP27 ZNF830 GTF2E1 SENP6 RBM39 VHL WDR12 MCM6 RPS15 TOP1 NOC3L EIF3M CPSF2 URI1 TBCC PSMC2 NDC80 MAD2L2 ZBTB11 TAF6 UBA2 PPP1R10 NUP43 AURKA
TRIAP1 FNTB WDR1 MED6 CDC6 GTPBP4 FCF1 NCAPD3 TYMS RANGAP1 RPAP1 TBC1D3H ALG1 MED4 NUP85 MDN1 SNRNP70 PSMC6 ARMC7 HNRNPM CTDP1 SYMPK TOP3A RFT1 CENPK
PDCD2 RBM28 ABCE1 SRSF11 WDR55 CDCA5 POLR2C RAD17 GTF2H4 DDX47 PAXBP1 RPL38 EXOSC5 ALG14 RPA3 SAP30BP SEC61G USP36 UBE2I METTL3 CHD4 UFD1 DHX15 LARS1 METTL16
EEF1G PI4KA NSA2 RBM14 TAF5 TUBGCP4 RPL36 RPS14 ATP1A1 SEM1 NSMCE1 KANSL3 ELP6 RPN2 WDR5 TPI1 SF3B2 RPL19 SGO1 INTS5 NPAT MED26 RPL32 EIF4A3 RPS7
TANGO6 RTF2 PGAM1 INCENP CNIH4 EIF2B2 RPA2 PPAN THOC5 RPL17 SCFD1 CCNA2 GTF2A2 MCM4 EIF3E MAD2L1 BMS1 SUPT16H PMF1 FEN1 OIP5 CUL2 LSM4 UPF2 AHCTF1
DCTN5 SACM1L TRAPPC8 BUD13 RBM25 SASS6 ACTR2 DHPS CSTF3 PYROXD1 THOC1 WDR77 MCM3 PRPF4 PCF11 FOXD4 TRAIP PHB1 NUP160 RRN3 PSMD1 NLE1 DPH3 TBCD RPS3A
RRP1 CWF19L2 VIRMA DDOST U2SURP SNRPD3 BANP INTS4 COPS8 TOPBP1 CCT8 CHMP4B TTK RPP40 KIN EFTUD2 DDX11 AQR PAM16 ESS2 NUTF2 GBF1 NOL9 POLA2 SUPT5H
NRF1 PPP4C NPLOC4 HNRNPH1 NMD3 THOC3 AFG2B TRAPPC5 TRAPPC11 UBE2N POLR2F LSM6 RPS12 H2BC11 MED9 HSPE1 SF3B1 NOC4L NUP107 POLR1E DDX23 NXF1 AK6 IARS2 GSR
CDIPT COPS4 YKT6 MNAT1 HDAC3 TBCA PLRG1 PREB ABCF1 ACTR6 PES1 RSL1D1 DHFR EXOSC2 SNAPC3 PCBP1 CHCHD4 CCNH GEMIN4 GPI HSPD1 SPCS3 DNAAF10 KAT8 CCND1
ERCC2 CACTIN TOMM40 PCID2 STX5 PKM SRSF1 RIOK2 RPS8 WDR3 RRS1 RBM17 KIF23 RPLP1 RPP14 NCAPG2 TCP1 PSMD2 ENO1 TMA16 TFIP11 RPAP2 NOL6 KRI1 WDR33
RBMXL1 PPIL4 GTF3C1 TAF8 SHQ1 GNB1L RPL7A NRBP1 TSPYL5 STRAP SRP9 BRD4 CIAO2B MFAP1 TSG101 EEF1A1 VPS28 SRFBP1 DCTN6 CHAF1A SNF8 PHAX DDX18 GPS1 EXOC3
RBBP5 IPO7 HJURP ATRIP CTR9 POLR3C YJU2B CCNK UQCRH GSPT1 CHMP5 SF3B6 ILF2 DNM2 EIF4B TAF1D CMTR1 TSEN54 BRIX1 TTI1 CMPK1 PHB2 RPL23A SMG1 CTNNBL1
SRRT SRP72 ESF1 MED18 RPS21 PDAP1 NELFA TCOF1 CLTC EPRS1 HEATR1 ANAPC13 SNAPC4 IPO11 ANAPC15 NUP88 EMC7 EP400 HSF1 PPIL2 RPE TIMM44 PPP2CA HNRNPL GTF2H1
RMP64 SMC3 SRP19 RTCB NVL C19orf53 WWTR1 SF3A3 EIF2B4 POLR2H GTF3C6 POLR3D RBM19 NHP2 MEPCE ZCRB1 TUBGCP3 GMPPB EIF3F RBBP4 ELAC2 PSMC1 ZNF492 ATR POLR3E
PPA1 MIS18BP1 KDM8 SPCS2 CAPZB NUBP2 PAF1 ATP6V1D SMC6 RPL15 GTF2E2 NUP62 EAF1 CFLAR EBNA1BP2 ARIH1 PPP1R2 CIAPIN1 ZNF207 HYPK TBL3 BORA UBA3 KCMF1 NOL12
SKP1 NKAPD1 PLK4 UBE2M BDP1 NUP98 MED20 SKA3 FARSA EIF2B1 TXNL4B NSMCE3 CDC73 DOHH CCDC86 RPS5 SEH1L PPARGC1B TARDBP FNTA GARS1 GFER ZBTB35 CCDC174 NCAPH2
YARS2 DSN1 VMA12 RARS1 BUB1 VMA22 AP2S1 ELP1 EXOSC7 BRF1 PSMC4 TMEM167A SYF2 ANKRD20A2P NAE1 DARS1 SOCS3 EIF4E PPP1R11 CEBPZ DHX16 SART1 TPT1 TLN1 CEP192
RAD51 GTF3C2 METAP2 TIMM9 PSMC5 KAT5 CENPH MRPL21 NRDE2 GNL3 EWSR1 EFL1 EXOSC10 GINS3 WDR46 UFM1 KRABD5 INTS1 MPHOSPH10 TP53RK UTP23 SLC33A1 SPDL1 TELO2 DDX59
RPL7L1 MIS12 TAF1B TUBGCP6 RBM42 ZNF335 CCT5 FAM32A ARFRP1 MED7 DDX51 ZNG1B AKIRIN2 CENPA TIMM29 DDX42 SMARCB1 RNMT HNRNPU OST4 PRMT5 PPIL1 SON INTS7 UTP18
TTI2 VPS13D TERF2 PABPC1 KLC2 RPS19BP1 SCYL1 JAZF1 WDR7 SIN3A CCAR1 ST20-MTHFS MRGBP GRPEL1 UBA52 CTDNEP1 ZC3H8 ATP6V1C1 CINP PRPF3 DDX24 GJA3 ACIN1 TTC1 DDX20
RNF8 SUCO ACTR8 RRP7A EIF6 UTP3 NOP9 DDX27 AP2M1 COPE NUDC FAM25G UBE2L3 RAB6A DIDO1 TIPIN TFDP1 GNL2 CRKL GOSR2 TAF2 THG1L EIF2B5 RGPD6 OSTC
SNRNP40 SUGP1 EXOSC9 PSMG3 RPTOR GTF3C5 CNN2 MCM3AP ASNS PTPN23 RPS2 TSEN2 NOB1 PWP1 ORC5 MAGOH NOP14 IPO13 CHMP7 PPP6C NUP155 NAA25 YEATS2 SMC5 SRRM1
OR4F4 GGTLC2 LSM5 YEATS4 TRMT5 PTPN11 NAA20 COPS2 TAMM41 NCAPD2 PSMD8 SMG5 RIOK1 HIRA LSG1 IFITM3 POLD2 VPS51 KNL1 CCT6A H2BC14 YRDC EIF3H GEMIN7 SETD1A
RPL34 LTV1 GTF2A1 SRSF10 RPF2 NDOR1 ANAPC5 HAUS4 HAUS8 MRPL57 INTS8 ZC3H18 AFG2A C9orf78 NUP214 GRWD1 MVD DIS3 EMC3 RBBP8 DCTN2 INTS14 OTOP1 ATP6V1H CEP131
PNN BCAR1 PPP1R15B ARGLU1 MRE11 CUL1 FIP1L1 LETM1 NELFCD TOMM20 GTF2F2 RPL28 WDR70 CPSF6 SRPRA FOSL1 ADSL CCNB1 ADPGK RIC1 TTC4 POTEG FDX2 PRPF40A CENPT
NDUFAB1 CNOT2 TPR RPS27 ELP2 CDC40 SMARCC2 NOL7 NFYB RPL6 MED27 CCDC59 USP8 RANBP2 PC KRTAP5-7 H2BC6 ERCC3 CFL1 SNIP1 TUBA1C DMAP1 PIK3C3 HSPE1-MOB4 SPRTN
RNF4 TIMM13 NUP153 HMGN2 RPAP3 POP1 CHCHD1 MCRS1 CFAP20 GALP MOCS3 ATL2 PPP1CB ADRM1 KTI12 MED21 HAUS6 GTF2H2C TMED7 AQP7 ROMO1 NCKAP1 SMNDC1 PTPA TADA3
THAP11 DR1 SRP68 FBXO5 ARF4 PPP1CA ITGB7 LEMD2 H2BC13 NUBP1 EXOSC3 EIF4G2 NHLRC2 MRPL4 EIF4G1 ATP5F1D RFC4 URM1 ORC4 H3C13 RPSA PSMB1 EIF3B ZNF559 ACTR10
DYNLL1 PSMD12 SRSF6 HMGCR TIMM22 PPP1R7 RBAK-RBAKDN SAP130 GTF3C4 DIMT1 XRCC5 NFYC NFE2L2 PRPF18 TAF10 COG3 STIL NUP54 PFN1 ACTB SKIC8 STRN WTAP EIF5A ALG1L1P
PLA2G10 SRPRB H2AX CNOT1 NOPCHAP1 NELFE H2BC4 USP39 USP37 RTF1 BRCA2 PTBP1 SRCAP RPL36AL MZT1 EIF2S2 MYH9 CDK11A ARPC4 BTF3 BCL2L1 KIF18A MRPL33 EEF1B2 CWC27
NCAPH FAM86B1 RPL41 METAP1 NAF1 INS DDTL H2AC20 RPP38 AGAP5 ACTR3 DDX46 SNRNP48 NDC1 ARPC3 NCOA4 ICE2 XPO5 AHCY NR2C2AP UBA5 DNAJA3 RTTN ETFB UTP6
HSP90B1 SUPV3L1 NBAS TAPT1 WNK1 EXOC4 CDK2 POGZ SEC61B TEX10 ITGAV NUP58 DHFR2 PPME1 ZFC3H1 RAB10 ARRB1 YTHDF2 RTRAF SLC7A6OS SRF LCE1C TPRKB ACTR1B EEF2KMT
KANSL2 DCTN4 ORC1 ELOC DPH1 HAUS3 CCT7 AGAP6 EPN3 PGPEP1 NOTCH2NLA PPAN-P2RY11 PGS1 AAAS BOP1 YY1 TFRC CDC42 ZWINT DCTN1 TCERG1 NUCB1 E4F1 MRPL49 RRP15
PRDM10 TNNT2 CSNK1A1 NOL8 TAF1A WBP1 ZNHIT3 TINF2 URB2 CS DCTN3 LENG8 IER3IP1 H2AC12 CACNB3 YAE1 RRP9 ZC3H13 ZNG1E CDAN1 MRPS21 SLC35B1 GTF2H2 MCMBP ANAPC10
CRLS1 PFDN5 NUP35 GOLGA6A GTF2F1 HUS1 ICE1 BCLAF1 EIF5B CTU2 RUMY2 ZNF236 OR1J1 RANBP1 RBX1 IFITM2 C1QTNF4 TIMCC HAMP SDHAF2 ZFP90 CTPS1 RAD1 PYM1 CD2BP2
POC1A HOXD13 REV3L ZW10 CENPC NOL11 IPO9 PPIE DDX6 SEC16A RNPS1 PDPK1 SKP2 OR5K2 SPATA31A6 FDPS STX18 MTRNR2L1 SURF6 DPH2 CDK6 BET1 NOP53 FUBP1 GSTT2B
MED29 FMC1-LUC7L2 PRKRIP1 SNUPN MED10 RNF20 CBLL1 ZSCAN20 USP7 TMED2 OR7A17 MAEA NSMCE4A FGF10 CDC26 GOLGA6L6 LSM11 UTP25 SPDYE1 ZBTB17 RCL1 ANKS6 SDC1 PPRC1 NSMCE2
SAFB CLASRP ZNF382 CHGA POLR1G WDR25 NAA35 MRPL16 GTF2H3 SARNP REV1 CFDP1 HMGA1 GPR61 WSCD2 ZNF763 VPS37C PRRC2A YIPF5 ADAT3 RNF168 TGS1 IFT70A CFD RPL17-C18orf32
SLC39A5 EXOSC1 CUL3 TIMM23 INTS10 JUN FNBP4 SDAD1 H2AC4 CYCS H2AC13 PRP4K MED24 SNAP23 TICAM2 UBAP1 PNISR NBEAL1 DDX21 MRPL34 TSEN34 CYFIP1 POLR1F SUGT1 AFG3L2
BARD1 CPAP TERF1 DBF4 CIRSR SNRPB2 NUCLEOLIN COX17 DRAP1 FAM133B ZCCHC9 RNF40 ZNF253 MOG PCYT1A HLA-C PRODH NPM1 ISG20L2 MRPL35 CCS DHX36 TMEM127 EXOC1 PNPT1
HCRTR1 BTF3L4 ZNF317 MRPS27 BCAS2 PPIH MARS2 UBE2D3 HEMK2 PTCD3 MED28 MYO1H AATF TRMT6 TPP2 HSCB MYBBP1A TIPARP DDX39A FXN OR7A10 KRTAP5-9 ORC3 OR7D4 ZNG1C
MRPL53 STON1-GTF2A1L KRT18 OR8D1 DDX1 GTF3C3 NUMA1 NBPF3 MRPL14 ZNF442 DNTTIP2 ALDH18A1 BTBD9 DNAJC8 ZNHIT6 RNF5 KANSL1 HECTD2 UBC KCNC3 RPL30 MED31 ASF1B POU5F1B ZFP36L1
INTS6 TMSB10 GLE1 RARRES2 PTTG1 TBCE SMARCE1 POP4 SEC63 PIK3R4 DHX9 SFSWAP LMNB1 RMI1 UTP11 OLFML3 YBX1 MRTO4 GCN1 INTS13 SUMO2 LURAP1L ITGB5 OR4C6 PSD4
MAP2K7 DPY19L2 AASDHPPT GOLGA8K MED19 MRPL10 RNF14 CUL7 OSBP TUBA1A RPL29 GABPA ALX3 SYT1 GLRX3 EMC1 ASH2L ARID3A NSRP1 SYVN1 NDUFS5 H2BC3 SMUG1 KIF18B TKT
RPS10 TMED8 CEP85 NOLC1 EXOC5 RHOQ OR4A47 CNEP1R1 NSL1 ZFR HMGB1 SGF29 RPL13A COX7C CENPS EIF3L STAMBP MED25 NOC2L MRPS5 GLMN SERBP1 BBLN EMC4 DSCR4
RTEL1 PTK2 OR51E1 ZC3H10 FAF2 PDE4DIP OR4S1 UBXN4 EIF3J TBP SLC22A25 DENR EDAR POP7 UBE2C CHMP3 YPEL5 USE1 RPF1 JMJD6 SUB1 RNASEH2A MCM10 STARD7 TOE1
RNASEH2C LCMT1 SSBP4 NOM1 CRIPTO ACOT12 MKLN1 TTF2 KATNB1 COX5A ELP4 CXCL14 DDN DGCR8 PNO1 CCDC159 SLC9B1 NBPF11 NUDT4 OR11H1 TM7SF2 MRPL12 RINT1 RAD51C CNOT9
CWC25 GSDMA NMT1 ZNF638 CCDC12 ABHD17A TTF1 DNMT1 TSFM TARS2 PPY HSD17B12 LINC03124 SLC7A8 CABP4 EIF1 LIMS1 VPS72 FERMT2 DEK SLC4A5 NAA40 OR1D2 SRRM2 ARPC2
CCDC9 ATP5F1E BCL9 MED16 PTPMT1 BOLA2 ZNF687 THAP12 VMP1 PSME1 GON4L AARS2 GABPB1 UFL1 TOR2A ZBTB7A GPR17 TGFB1I1 CPAMD8 CASC3 LTBP3 FRG2 DOCK6 INTS2 YPEL1
ATP5MF RANBP3 ZNF574 CPNE7 RHEB DPH6 STRIP1 RER1 SEMA6B E2F1 PISD CEP43 ZMYND19 TNFAIP2 ACTR1A CRACD YTHDC1 PSAT1 ACHE ZNF676 PHOX2A GMNN CEP68 HOXC10 TRA2B
MDC1 HSD11B1L MOGS XRCC3 ADAT2 PIP5K1C TMEM184A OR8I2 MICALL1 UBE2S EPS8L3 MRPL54 H2AC6 GPX5 SOX10 SDHD PDCD6IP POLE3 ZFP69B DNAJA1 CDCA3 GET3 DDX19B SLC2A1 INO80B
HGS C19orf67 MRPL27 OR4D9 PIP5K1A DDX52 B3GNT3 DRG1 ZZZ3 MRPS16 H2BC15 AHCYL1 UXS1 ARGFX ATMIN RGPD2 ZNHIT1 BRD8 ADAMTS10 RSRC2 SDF2L1 IHO1 TAF12 MBTPS1 PEF1
BAK1 WHAMM ASB4 CAPS IYD BCCIP ZNF254 PUM1 LINC03040 WBP1L CBX1 DDX19A VPS41 BNIP1 OR51I2 UNC45A KIFC2 GPATCH1 LIN54 WDR54 GAR1 UCN TNPO1 EXOC7 H2AC18
OR2T3 STT3A SETD2 ZNF692 EGFR PCNX3 POLRMT SET KLF16 OTX1 VPS18 TUBB8
